Organism: Homo sapiens
Source: Enrichr library LINCS L1000 Chem Pert
Set type: genes differentially expressed after treatment with a drug or compound
Resource: https://clue.io/

Up-regulated or higher (114):
- CD8B (CD8 subunit beta)
- ASPHD1 (aspartate beta-hydroxylase domain containing 1)
- ZNF586 (zinc finger protein 586)
- CREB3L1 (cAMP responsive element binding protein 3 like 1)
- FRMD8 (FERM domain containing 8)
- PPARG (peroxisome proliferator activated receptor gamma)
- PDIA6 (protein disulfide isomerase family A member 6)
- TRAPPC11 (trafficking protein particle complex subunit 11)
- ATP11B (ATPase phospholipid transporting 11B (putative))
- IL16 (interleukin 16)
- ITGA2B (integrin subunit alpha 2b)
- AURKA (aurora kinase A)
- ICAM1 (intercellular adhesion molecule 1)
- NAXD (NAD(P)HX dehydratase)
- ARID5B (AT-rich interaction domain 5B)
- LAMP1 (lysosome associated membrane protein 1)
- LGI1 (leucine rich glioma inactivated 1)
- ATG9A (autophagy related 9A)
- ARFIP1 (ARF interacting protein 1)
- ARHGEF3 (Rho guanine nucleotide exchange factor 3)
- L1CAM (L1 cell adhesion molecule)
- REG1CP (regenerating family member 1 gamma, pseudogene)
- C1QA (complement C1q A chain)
- BCL11A (BCL11 transcription factor A)
- HLA-DRB6 (major histocompatibility complex, class II, DR beta 6 (pseudogene))
- TPI1 (triosephosphate isomerase 1)
- HEMK1 (HemK methyltransferase 1, mitochondrial release factors N(5)-glutamine)
- MBNL1 (muscleblind like splicing regulator 1)
- SORBS3 (sorbin and SH3 domain containing 3)
- COPE (coat protein complex I subunit epsilon)
- ABL1 (ABL proto-oncogene 1, non-receptor tyrosine kinase)
- FMO5 (flavin containing dimethylaniline monoxygenase 5)
- TRAPPC6A (trafficking protein particle complex subunit 6A)
- ZWILCH (zwilch kinetochore protein)
- DNAI2 (dynein axonemal intermediate chain 2)
- HLF (HLF transcription factor, PAR bZIP family member)
- PLS1 (plastin 1)
- DCTN5 (dynactin subunit 5)
- GSTZ1 (glutathione S-transferase zeta 1)
- FRMPD1 (FERM and PDZ domain containing 1)
- TEF (TEF transcription factor, PAR bZIP family member)
- GPR161 (G protein-coupled receptor 161)
- ATP2B2 (ATPase plasma membrane Ca2+ transporting 2)
- AKAP9 (A-kinase anchoring protein 9)
- ERG28 (ergosterol biosynthesis 28 homolog)
- YJU2 (YJU2 splicing factor homolog)
- DYNLL1 (dynein light chain LC8-type 1)
- CD74 (CD74 molecule)
- FRZB (frizzled related protein)
- CCDC144A (coiled-coil domain containing 144A)
- AAK1 (AP2 associated kinase 1)
- GPD2 (glycerol-3-phosphate dehydrogenase 2)
- KRT19P2 (keratin 19 pseudogene 2)
- ABI2 (abl interactor 2)
- NOL3 (nucleolar protein 3)
- FZD1 (frizzled class receptor 1)
- BRD3OS (BRD3 opposite strand)
- BCAP29 (B cell receptor associated protein 29)
- ME2 (malic enzyme 2)
- PPIG (peptidylprolyl isomerase G)
- ATXN7L1 (ataxin 7 like 1)
- DSG2 (desmoglein 2)
- IFNA2 (interferon alpha 2)
- GLI2 (GLI family zinc finger 2)
- PAK6 (p21 (RAC1) activated kinase 6)
- IVD (isovaleryl-CoA dehydrogenase)
- SHTN1 (shootin 1)
- ZXDC (ZXD family zinc finger C)
- AFF1 (ALF transcription elongation factor 1)
- AHSP (alpha hemoglobin stabilizing protein)
- BTG3 (BTG anti-proliferation factor 3)
- BCAT1 (branched chain amino acid transaminase 1)
- PUDP (pseudouridine 5'-phosphatase)
- DDB2 (damage specific DNA binding protein 2)
- IFT81 (intraflagellar transport 81)
- ARHGAP28 (Rho GTPase activating protein 28)
- MARS1 (methionyl-tRNA synthetase 1)
- CACNG5 (calcium voltage-gated channel auxiliary subunit gamma 5)
- APBB2 (amyloid beta precursor protein binding family B member 2)
- ATP2A3 (ATPase sarcoplasmic/endoplasmic reticulum Ca2+ transporting 3)
- VAT1 (vesicle amine transport 1)
- CPS1 (carbamoyl-phosphate synthase 1)
- CAMK2B (calcium/calmodulin dependent protein kinase II beta)
- DNAJC4 (DnaJ heat shock protein family (Hsp40) member C4)
- LSM14A (LSM14A mRNA processing body assembly factor)
- HLA-F-AS1 (HLA-F antisense RNA 1)
- IPO9 (importin 9)
- CCHCR1 (coiled-coil alpha-helical rod protein 1)
- ARHGAP35 (Rho GTPase activating protein 35)
- ADRA1A (adrenoceptor alpha 1A)
- FOXF1 (forkhead box F1)
- CA12 (carbonic anhydrase 12)
- CACNG4 (calcium voltage-gated channel auxiliary subunit gamma 4)
- CENPM (centromere protein M)
- PTPN12 (protein tyrosine phosphatase non-receptor type 12)
- PTK2B (protein tyrosine kinase 2 beta)
- CFAP45 (cilia and flagella associated protein 45)
- IGFBP1 (insulin like growth factor binding protein 1)
- PMM2 (phosphomannomutase 2)
- AP3S2 (adaptor related protein complex 3 subunit sigma 2)
- AAGAB (alpha and gamma adaptin binding protein)
- ITPR1 (inositol 1,4,5-trisphosphate receptor type 1)
- KHSRP (KH-type splicing regulatory protein)
- IGFBP2 (insulin like growth factor binding protein 2)
- CEACAM21 (CEA cell adhesion molecule 21)
- FLT1 (fms related receptor tyrosine kinase 1)
- AMDHD2 (amidohydrolase domain containing 2)
- S100A13 (S100 calcium binding protein A13)
- F9 (coagulation factor IX)
- FLNA (filamin A)
- SMYD3 (SET and MYND domain containing 3)
- TIPARP (TCDD inducible poly(ADP-ribose) polymerase)
- BCKDHB (branched chain keto acid dehydrogenase E1 subunit beta)
- RASGRF1 (Ras protein specific guanine nucleotide releasing factor 1)

Down-regulated or lower (87):
AAMDC, ABHD6, ACVR1B, ADM, AKAP13, AKR1C1, AKT1, ALG12, AMPH, ANK2, AP1S1, ARL4A, ASS1, ATG12, BABAM1, BBC3, BEX4, C2orf68, CCDC30, CD47, CDKN2D, COCH, DBI, DDR1, DVL1,
EIF1, ELAVL2, ENC1, ERVMER34-1, FBXO9, FOLR3, FXYD7, GAL3ST1, GFPT1, GM2A, GYG2, GYS1, H2BC8, HDGFL3, HLA-DRA, ICAM3, IDH2, IFNW1, IFRD1, IL1R1, INPP5B, KANSL1L, KAT8, KRT31, LHX1,
MARF1, MISP, MTERF3, NAV2, NPAS2, NPM1, NPR1, NR4A2, PATJ, PMVK, PPP6R1, PRSS22, PSMG1, RAP2A, RBM6, REEP5, SHB, SKIC2, SMNDC1, SPAG7, STXBP1, SYNGR3, SYNRG, TAF6, TCEA2,
TEX10, TGFB2, TSLIG2, UBE3C, UBR5, WASHC3, ZNF148, ZNF783, ZNF79, ZNHIT2, ZNHIT3, ZNHIT6

Set: CPC020 VCAP 6H-testosterone-10.0
